Gene set: BRD-K57035236
Species: Homo sapiens
Database: Harmonizome dataset LINCS L1000 CMAP Chemical Perturbation Consensus Signatures
Set type: small molecule perturbation
Association: gene-small molecule associations by differential expression of gene following small molecule perturbation
Measurement: gene expression by L1000 assay

Increased expression (244):
SPR, BICRA, MKI67, UBAP2, LARP1, ATP13A2, GMDS, PPP6R1, SYNE2, LSM14B, BLTP2, BRPF1, REEP5, AAMP, PDZD8, DGAT1, FAM222B, FUT3, SMG7, SLC7A5, ADGRE1, SBF1, MYO1E, MISP, TRIM15,
PLIN4, ZNF706, KMT2B, PABPC3, ZFAND5, TOM1L2, CAPN5, RNF103, ERF, CTSD, RAB11FIP3, FTO, UNC45A, RAB5A, CCT5, SLC7A1, SCRIB, MYH7B, APBB3, ITPK1, TEX261, APOL5, PLPPR2, PLXNB3, POF1B,
ZFTRAF1, WAC, CDV3, DHCR24, GDPD3, MBD2, UAP1L1, CBX4, CPSF6, PIN1P1, SLC8B1, SLC7A6, PRMT5, SUPT6H, MUC2, PILRA, CNOT3, EIF2S2, CLC, DAPK1, TMEM164, PARD3, SLC3A2, SLC18A2, MKNK2,
NEDD9, RPGR, MYO1A, DHCR7, CLN6, CREB3L1, MBOAT7, NOP56, TCP1, EPS8L3, FKRP, DDX42, CLPTM1, SMC1A, IVD, AEN, ARHGEF11, KLC2, PTGER3, ZC3H13, DUSP8, EIF5B, GFUS, EPAS1, CDH12,
PAWR, KLHL4, IL22, COX5A, PTPRS, ZC3H3, UTP3, CBX6, LSR, NOS2, WWC2, XRCC5, TNPO2, PER1, EEIG1, PLEKHM2, NHLH1, AMBRA1, DBNDD1, PLEC, MUC13, HNF1A, CCT8, LILRA3, TNNC1,
RMND5A, RGS6, AZIN1, CEBPB, RPL21, VIL1, NOL8, MTR, IL21R, NOP14-AS1, GLI1, TPP2, SLC35D1, COL4A2, LMCD1, SCD, LSS, GRINA, CLTB, KDELR1, TOX4, GHSR, CDR2L, CAB39, TUBG1,
PPP5C, BMP8A, PDGFB, PHKG2, CACNB3, PCDH8, CSDC2, ACTMAP, NUDT9, PHF20L1, RPN2, PRMT2IP, FOXO1, CLIC3, R3HDM1, ELL, PARP6, PCDH1, RBBP6, ZNF446, MYO5A, KPNB1, AASS, PPY, PAICS,
MAFB, CSK, COX6C, CRYBA4, SIGLEC5, LMTK1, EDN1, THBS1, PCNT, ZNF16, TREM1, SLC26A6, HYOU1, IL9, NPDC1, ZNF106, ANXA5, CRYBG3, PPP2R2D, MRTFA, PLK3, MAFG, RPS15, ADGRE3, SNAPC4,
BICDL1, EMX1, SAE1, DNAAF8, RPS27A, OR3A3, MEF2A, CUX1, LRFN3, FOXC1, POLR2K, CHPF, TCF7L2, SLC1A4, GDPD2, CIC, GYG2, PYGB, MTDH, ATF4, CDC42BPB, CD70, CTSE, UBE2S, KCTD15,
NR1I2, SKA1, STIMATE, ACAA1, RPS6KA3, NR6A1, TRPM4, SH3BP2, FURIN, PIEZO1, CYTH2, PROSER1, HELLS, IHH, BAG3, HSP90AA1, NPIPA1, SLC15A3, SIPA1L3

Decreased expression (195):
OGFOD3 CD63 CISD1 BCL7B LPAR1 ASB8 FZD10 UBE2C ECI1 NIPSNAP2 PRCP RNF125 RRAGB OPA1 MRAP DPM3 SMUG1 PPIE CST7 MRPL48 ITGAL DRAP1 STYXL1 PIGK ASB13
SFI1 GLOD4 MEAF6 KRT33B TCEAL1 THAP12 LGALS9 DNPH1 CYTL1 TOPBP1 ERLIN1 PLAAT4 HCP5 FAM149B1 TXNRD3 S100A6 PDE6B HMGN4 FN3KRP GNAL HFE MARCHF1 CFH VPS35L ULK2
EYA1 STX8 KRT31 CRABP2 EMID1 VAMP4 ANXA7 GABRA4 FAM50B FAM204A ARL2 HMGB3 IMPACT PTPN22 MMP27 CHMP7 MDK HLA-DMA GTF2E2 IGF2BP3 SLC25A11 SLC25A24 CCL19 RCAN2 VEGFC
EHHADH DBR1 SEC22A DCTN5 PFDN5 MKLN1 ECT2 PRAME OGFRL1 SERPINB6 TRIM13 DLG2 HPS4 TSC22D1 STK32B RPAP3 ELP4 GNG11 UTP25 AFF3 LEPR WFDC2 CLTA RFC4 CPQ
ATPAF2 PSMB10 LYRM1 PSD3 CYP7B1 ZKSCAN8 PIK3C3 CSN2 MED21 CSRP2 UBE2L6 ZAP70 SIX2 GSTK1 MEAK7 CDC14B NRIP3 FRG1 MEA1 STK39 ARMCX2 COPS3 STAT4 PMF1 COA3
UROD NME3 POT1 AZF1 ARMCX6 CCL21 C1GALT1C1 CSN3 GPN1 DNALI1 SPOP UNC5C GALNT7 NUP43 HLA-DRB6 USP14 SH2D4A POLR2H TRMT13 PSMB9 GUCY1A2 SPART CXCR4 PSMB6 ATRAID
CDKN2AIP KCNJ3 ADRB2 MAGEF1 CNPY3 ECHDC3 TOMM34 SIGIRR ZMYM4 ELOVL6 MACROD1 ALG8 TUSC3 ORAI3 TMEM223 ZSCAN18 NMU PEX7 APOBEC3G CLEC3B DOK2 MR1 CXCL13 MASP2 NCBP3
MYO1F STAG3L4 ZNF816 AKR7A2 MOCOS GPD2 LIMA1 GZMA OARD1 OBP2A MCRS1 CXCL14 FHIT SSPN NXN LRCH3 GNG10 NECAP2 GSTO1 DERL2
